CRCGN011_HEPG2_24H:N10
Homo sapiens, Harmonizome dataset Carcinogenome Chemical Perturbation Carcinogenicity Signatures

roxarsone 4.98 um perturbation at 24 h in HEPG2 (Carcinogenome)

Set type: small molecule perturbation
Association: gene-small molecule perturbation associations by differential expression of gene following small molecule perturbation
Measurement: gene expression by L1000 assay

Increased expression (41):
INTS3, IKBKE, TBPL1, TLR4, UBQLN2, ATP11B, GSTZ1, MAP7, ABHD6, ADO, CCL2, COL11A1, CYCS, TIAM1, EPN2, PMM2, DYRK3, NAP1L3, MAP3K4, HMGCS2, GARRE1, VIPR1, CHN1, EDN1, BIRC2,
NDRG4, PLSCR4, SLC25A20, FKBP14, GPM6A, KIAA0319L, SLC5A1, HLA-DRA, PROX1, EXOSC5, CDH11, CYP2J2, SULT1B1, CTNND2, KCNJ9, SNAP91

Decreased expression (34):
- CCNB2 (cyclin B2)
- GDF15 (growth differentiation factor 15)
- CDK4 (cyclin dependent kinase 4)
- HSPB1 (heat shock protein family B (small) member 1)
- UGDH (UDP-glucose 6-dehydrogenase)
- KDM3A (lysine demethylase 3A)
- VAT1 (vesicle amine transport 1)
- DHRS7 (dehydrogenase/reductase 7)
- TSPAN4 (tetraspanin 4)
- PCNA (proliferating cell nuclear antigen)
- IARS2 (isoleucyl-tRNA synthetase 2, mitochondrial)
- LDHD (lactate dehydrogenase D)
- CNDP2 (carnosine dipeptidase 2)
- ADI1 (acireductone dioxygenase 1)
- ST6GALNAC2 (ST6 N-acetylgalactosaminide alpha-2,6-sialyltransferase 2)
- SLC35F2 (solute carrier family 35 member F2)
- TLCD3A (TLC domain containing 3A)
- TES (testin LIM domain protein)
- GNAS (GNAS complex locus)
- MTFR1 (mitochondrial fission regulator 1)
- HMG20B (high mobility group 20B)
- CAPN1 (calpain 1)
- ERBB2 (erb-b2 receptor tyrosine kinase 2)
- ITGB1BP1 (integrin subunit beta 1 binding protein 1)
- EEF1AKMT3 (EEF1A lysine methyltransferase 3)
- PAF1 (PAF1 component of Paf1/RNA polymerase II complex)
- SNCG (synuclein gamma)
- MYO5C (myosin VC)
- ESYT1 (extended synaptotagmin 1)
- LSM5 (LSM5 homolog, U6 small nuclear RNA and mRNA degradation associated)
- PDZD2 (PDZ domain containing 2)
- HLA-DMB (major histocompatibility complex, class II, DM beta)
- BIRC7 (baculoviral IAP repeat containing 7)
- CCNG2 (cyclin G2)
